Memory-Like Micoglial Bv-2 Immortalized GSE137741 2
Mus musculus, Enrichr library RNAseq Automatic GEO Signatures Mouse

Study: GSE137741
Set type: genes differentially expressed between conditions of a GEO RNA-seq study

Up-regulated or higher (250):
4930519G04Rik, A530064D06RIK, Abcb4, Ablim1, Acp6, Acrbp, Adam11, Adat1, AI661453, Ak1, Alpk2, Angptl2, Ap3b2, Aqp11, Aqp3, Aqp9, Arg1, Arhgdig, Arhgef40, Arl3, Armc2, Arsi, BC026585, Bcl2l14, Casp6,
Ccdc62, Ccdc88c, Ccdc9b, Ccne1, Cd1d1, Cd3d, Cdh17, Cep19, Cep97, Chpt1, Churc1, Coq8a, Cpne7, Cxcr1, Cxcr2, Cyp11a1, Cyp24a1, D630023F18Rik, D630045J12Rik, Dcbld1, Dgki, Dhfr, Dmpk, Dmwd, Dnai4,
Dock9, Draxin, Dusp10, Dut, Dyrk3, E030030I06Rik, E2f8, Ebi3, Egln3, Ehd2, Lbp, Erdr1x, Etv1, Fas, Faxc, Fbxo15, Fbxw10, Fcgbpl1, Frmd6, Fzd9, Garnl3, Gfra1, Gimap9, Gipc2, Gm10284,
Gm11478, Gm12112, Gm14686, Gm1818, Gm18584, GM20678, Gm20784, Gm21378, Gm28635, Gm29666, Gm38393, Gm42715, Gm43096, Gm4767, Gm5819, Gm7206, Gm9013, Gnat1, Gng4, Gsta3, H1f8, Hacd1, Haghl, Hbq1a, Hdac7,
Hgfac, Hilpda, Hip1r, Hmox1, Hook2, Hp, Hpn, Hsd11b1, Icam5, Id1, Il18rap, IL1F9, Il4, Il7r, Inf2, Ing4, Inka2, Inpp5j, Itih5, Ivl, Jcad, Kank3, Kdsr, L3hypdh, Lcn2,
Lgi1, Sap25, Lypd1, Lyrm4, Lztr1, Mab21l3, Map4, Matk, Megf11, Mei1, Mettl18, Mettl27, Pfn2, Mpp3, Mustn1, Mxi1, Myo1d, Naip1, Nanos1, Neo1, Nmrk1, Notch4, Nphp4, Nudt8, Odad1,
Osbp2, Pask, Pbld2, Pcsk4, Pdzd2, Pecr, Peg10, Pi15, Pidd1, Pik3c2b, Pla2g2d, Pnpla6, Polr2l, Prickle1, Prkn, Psrc1, Ptgr1, Ptpn5, Ptprf, Qpctl, Rab15, Rab44, Rad1, Raet1d, Raet1e,
Rapgef3, Rdh12, Rep15, Rgcc, Rin1, Rnase4, Rnf183, Rnf43, Sag, Rpl19-ps1, Rpl27a-ps2, Rpp40, Rtkn, Rtkn2, S100a10, Saysd1, Sbsn, Scara5, Sdk2, Sel1l3, Sgsm2, Sigirr, Sirt4, Slamf1, Slc19a2,
Slc25a42, Slc35f2, Slc36a3, Slc5a4b, Slc6a4, Slpi, Smad7, Smpd3, Snf8, Snhg11, Spef1l, Spred3, Spsb1, Sptbn4, Srgap3, Ssh1, Synb, Tbc1d10c, Tbc1d4, Tcam1, Tctn1, Tdrd9, Teddm1b, Tert, Tigit,
Tlcd1, Tle6, Tmem191, Tmem53, Tmt1a, Tmt1a3, Trim7, Trpm2, Trpm6, Tubb4a, Ugt1a6b, Unc13d, Upp1, Usp49, Vamp3, Vmn2r-ps54, Wdr90, Wwtr1, Xpnpep2, Ypel1, Zbtb32, Zbtb45, Zfp707, Zfp786, Zfp862-ps

Down-regulated or lower (250):
6430548M08Rik, Acaa1a, Acod1, Acp2, Adar, AI607873, Akap12, Akr1c13, Aldh1l2, Ankfy1, Aoah, Apba1, Apol9a, Apol9b, App, Arf4, Asb2, Atf4, Atf5, Axl, B2m, C5ar1, Cadps, Cbr2, Ccl3,
Ccl4, Ccl5, Ccrl2, Cd14, Cd300c2, Cd44, Cd72, Cds1, Chac1, Clec4a1, Clic4, Cnn3, Col4a2, Coro2a, Cox6a2, Cp, Csprs, Cxcl10, Cxcl2, Cyb5r1, Cybb, Cyp4f37, Cyp51, Daxx, Dcstamp,
Dhx58, Dock8, Dot1l, Dtx3l, Efr3b, Egr2, Epsti1, Esyt1, Ext1, F10, Fam167a, Fam43a, Fam53c, Fbxo40, Fbxw17, Fcgr4, Gas7, Gbp2, Gm12185, Gm12250, Gm12816, Gm28778, Gm5431, Gm7592, Gm8181,
Gpt2, H2-T24, Hacd4, Hcfc2, Helz2, Hmgcr, Hrh1, Ifi27, Ifi35, Ifi47, Ifit1, Ifit1bl1, Ifit3, Ifit3b, Ighm, Igtp, Il10ra, Il1b, Iqsec2, Iqsec3, Irf1, Irf7, Irf9, Irgm1, Irgm2,
Irs2, Isg15, Isg20, Itpripl2, Lcp2, Lgals3bp, Lgals9, Lima1, Lipg, Lratd2, Lrp12, Lss, Lst1, Mafk, Mapt, Marcksl1, Mllt11, Mov10, Mpeg1, Mthfd2, Mthfr, Mx2, Nceh1, Nfe2l1, Nfkbie,
Niban1, Nlgn2, Nlrp1a, Nlrp3, Nod1, Nod2, Npas2, Nrp2, Oas1a, Oas1b, Oas1g, Oas2, Oas3, Oasl1, Oasl2, Ogfr, Osm, Otub2, Parp10, Parp12, Parp14, Parp9, Pck2, Pde4b, Pde8b,
Phf11a, Phf11b, Phf11d, Pigz, Pik3r6, Pim1, Pirb, Plau, Plk2, Plpp1, Plpp3, Plxna2, Pml, Ppfia1, Ppp1r15a, Ppp1r15b, Psmb9, Ptafr, Ptchd1, Ptgr3, Rab7b, Ralgds, Rasgef1b, Rigi, Rassf4,
Rnf114, Rnf213, Rnf31, Rnf34, Rpl15-ps3, Rsad2, Rtp4, S1pr1, Sdc3, Sema4d, Serpina3f, Serpina3g, Serpinb9g, Serpine1, Sesn2, Shisa5, Slamf7, Slc1a4, Slc37a1, Slc41a2, Slc7a1, Slc7a8, Slc8a1, Slfn2, Slfn3,
Slfn4, Slfn5, Slfn8, Sp100, Sp110, Sp140, Spsb4, St3gal5, Stat1, Stat2, Stk38l, Susd6, Tap1, Tap2, Tapbp, Tdrd7, Tgif1, Tgtp2, Themis2, Tifa, Tlr3, Tlr6, Tlr9, Tmcc3, Tmem106a,
Tmem140, Tnf, Tnfrsf1b, Tor1aip1, Tor1aip2, Tor3a, Traf1, Trafd1, Trex1, Trib3, Trim14, Trim21, Trim25, Ube2l6, Unc93b1, Usb1, Usp18, Vcl, Vwa5a, Xaf1, Zbp1, Zbtb5, Zc3hav1, Zfp263, Znfx1
